# Torkinib_HS-578T

Organism: Homo sapiens
Source: Harmonizome dataset Tahoe Therapeutics Tahoe 100M Perturbation Atlas
Set type: drug perturbation
Association: gene-drug perturbation associations by differential expression of gene following drug perturbation
Measurement: gene expression by RNA-seq

Torkinib perturbation in HS-578T cell line (Tahoe Therapeutics)

Increased expression (100):
- HSPA5 (heat shock protein family A (Hsp70) member 5)
- FN1 (fibronectin 1)
- CXCL8 (C-X-C motif chemokine ligand 8)
- LDHA (lactate dehydrogenase A)
- MT2A (metallothionein 2A)
- ENO1 (enolase 1)
- SLC39A14 (solute carrier family 39 member 14)
- HSP90AB1 (heat shock protein 90 alpha family class B member 1)
- HSP90B1 (heat shock protein 90 beta family member 1)
- STC1 (stanniocalcin 1)
- FTH1 (ferritin heavy chain 1)
- CALR (calreticulin)
- HSP90AA1 (heat shock protein 90 alpha family class A member 1)
- SERPINE1 (serpin family E member 1)
- NPM1 (nucleophosmin 1)
- MYH9 (myosin heavy chain 9)
- ERRFI1 (ERBB receptor feedback inhibitor 1)
- STAT1 (signal transducer and activator of transcription 1)
- YWHAZ (tyrosine 3-monooxygenase/tryptophan 5-monooxygenase activation protein zeta)
- ANXA2 (annexin A2)
- CD44 (CD44 molecule (IN blood group))
- SOD2 (superoxide dismutase 2)
- PLOD2 (procollagen-lysine,2-oxoglutarate 5-dioxygenase 2)
- TM4SF1 (transmembrane 4 L six family member 1)
- ICAM1 (intercellular adhesion molecule 1)
- INHBA (inhibin subunit beta A)
- PARP14 (poly(ADP-ribose) polymerase family member 14)
- CAVIN1 (caveolae associated protein 1)
- ITGA2 (integrin subunit alpha 2)
- ALCAM (activated leukocyte cell adhesion molecule)
- B2M (beta-2-microglobulin)
- RPL12 (ribosomal protein L12)
- COL3A1 (collagen type III alpha 1 chain)
- BNIP3L (BCL2 interacting protein 3 like)
- SP100 (SP100 nuclear body protein)
- APP (amyloid beta precursor protein)
- RPS12 (ribosomal protein S12)
- SQSTM1 (sequestosome 1)
- HSPA8 (heat shock protein family A (Hsp70) member 8)
- YWHAE (tyrosine 3-monooxygenase/tryptophan 5-monooxygenase activation protein epsilon)
- PPP1R15A (protein phosphatase 1 regulatory subunit 15A)
- ITGB1 (integrin subunit beta 1)
- NFE2L1 (NFE2 like bZIP transcription factor 1)
- RPS3 (ribosomal protein S3)
- RPL7 (ribosomal protein L7)
- CTSB (cathepsin B)
- POSTN (periostin)
- SPTBN1 (spectrin beta, non-erythrocytic 1)
- RACK1 (receptor for activated C kinase 1)
- BZW1 (basic leucine zipper and W2 domains 1)
- TMSB4X (thymosin beta 4 X-linked)
- PABPC1 (poly(A) binding protein cytoplasmic 1)
- ARRDC3 (arrestin domain containing 3)
- EEF1A1 (eukaryotic translation elongation factor 1 alpha 1)
- IER3 (immediate early response 3)
- MLF1 (myeloid leukemia factor 1)
- FAT1 (FAT atypical cadherin 1)
- LOX (lysyl oxidase)
- SMAD3 (SMAD family member 3)
- FAM107B (family with sequence similarity 107 member B)
- RAD21 (RAD21 cohesin complex component)
- ZBTB38 (zinc finger and BTB domain containing 38)
- RPL26 (ribosomal protein L26)
- TNIP1 (TNFAIP3 interacting protein 1)
- CANX (calnexin)
- CALU (calumenin)
- LOC112694756 (uncharaterized LOC112694756)
- GNB1 (G protein subunit beta 1)
- PDIA4 (protein disulfide isomerase family A member 4)
- NAP1L1 (nucleosome assembly protein 1 like 1)
- RIGI (RNA sensor RIG-I)
- EIF1 (eukaryotic translation initiation factor 1)
- SERINC1 (serine incorporator 1)
- ARL6IP1 (ARL6 interacting reticulophagy regulator 1)
- HLA-E (major histocompatibility complex, class I, E)
- PJA2 (praja ring finger ubiquitin ligase 2)
- BHLHE40 (basic helix-loop-helix family member e40)
- P4HA2 (prolyl 4-hydroxylase subunit alpha 2)
- ADM (adrenomedullin)
- POTEF (POTE ankyrin domain family member F)
- RPL11 (ribosomal protein L11)
- RPL19 (ribosomal protein L19)
- EIF4A2 (eukaryotic translation initiation factor 4A2)
- TLN1 (talin 1)
- VIM (vimentin)
- SDC4 (syndecan 4)
- IGFBP7 (insulin like growth factor binding protein 7)
- CALM2 (calmodulin 2)
- RPLP0 (ribosomal protein lateral stalk subunit P0)
- DNAJB1 (DnaJ heat shock protein family (Hsp40) member B1)
- HSPD1 (heat shock protein family D (Hsp60) member 1)
- LOC102724023 (glutamine amidotransferase class 1 domain containing 3B)
- PRKDC (protein kinase, DNA-activated, catalytic subunit)
- AHNAK (AHNAK nucleoprotein)
- LAMC1 (laminin subunit gamma 1)
- ACTG1 (actin gamma 1)
- EEF2 (eukaryotic translation elongation factor 2)
- DNAJA1 (DnaJ heat shock protein family (Hsp40) member A1)
- WWTR1 (WW domain containing transcription regulator 1)
- PKM (pyruvate kinase M1/2)

Decreased expression (100):
IGFBP3, NDRG1, VEGFA, COL1A1, PSD3, SPARC, CDH13, DPYD, GBE1, COL5A1, KCNMA1, P4HB, COL1A2, CADM1, COL7A1, ZBTB20, TRPS1, PDE10A, FNDC3B, PDE4D, ADAMTS6, EGR1, TMSB10, TMEM165, EGFR,
SMYD3, JARID2, SUPT3H, COL6A2, PFKFB4, GOLGA4, SLC38A2, EFNA5, TSC22D2, CMIP, MRPS6, ITPR2, TIMP3, HSPG2, RERE, ZCCHC7, UBR5, PRKCA, NALF1, DOCK5, TGFBI, AGAP1, PDLIM5, SBF2, VPS13B,
KDM4C, TENM3, ITPR1, TMEM158, TRAM1, RRBP1, IMMP2L, COL6A1, CYB5R3, SEMA5A, SEC61A1, CALD1, ANKRD11, ASAP1, VCL, TPM2, SGIP1, F3, MTDH, GLIS3, IARS1, PDE3A, TBC1D23, PHLDA1, RAB6A,
ZFPM2, SREK1, LAMA5, CD109, KIF13A, PTPRG, ATXN1, SLC24A3, TTC3, REV3L, RUNX1, FOXP1, ABCA1, EXT1, KMT2E, MAML2, MYADM, MAGI2, TPM1, ZNF644, NKAIN3, KMT2C, PRELID2, AFF3, PTK2
